CPC014 MCF7 24H-tretinoin-10.0
Homo sapiens, Enrichr library LINCS L1000 Chem Pert

Set type: genes differentially expressed after treatment with a drug or compound
Resource: https://clue.io/

Up-regulated or higher (81):
- ABCA4 (ATP binding cassette subfamily A member 4)
- ACSBG1 (acyl-CoA synthetase bubblegum family member 1)
- ADARB1 (adenosine deaminase RNA specific B1)
- ADCY9 (adenylate cyclase 9)
- ADGRE5 (adhesion G protein-coupled receptor E5)
- ADH5 (alcohol dehydrogenase 5 (class III), chi polypeptide)
- AKT1 (AKT serine/threonine kinase 1)
- ANXA2P2 (annexin A2 pseudogene 2)
- APIP (APAF1 interacting protein)
- ARHGAP28 (Rho GTPase activating protein 28)
- ARHGDIA (Rho GDP dissociation inhibitor alpha)
- ARL3 (ARF like GTPase 3)
- ASAP3 (ArfGAP with SH3 domain, ankyrin repeat and PH domain 3)
- ASF1B (anti-silencing function 1B histone chaperone)
- ATP6V0E1 (ATPase H+ transporting V0 subunit e1)
- BCKDHB (branched chain keto acid dehydrogenase E1 subunit beta)
- BMP3 (bone morphogenetic protein 3)
- CAPRIN1 (cell cycle associated protein 1)
- CDKN2D (cyclin dependent kinase inhibitor 2D)
- CLDN7 (claudin 7)
- CNOT6 (CCR4-NOT transcription complex subunit 6)
- COL1A1 (collagen type I alpha 1 chain)
- COPS8 (COP9 signalosome subunit 8)
- CRIPT (CXXC repeat containing interactor of PDZ3 domain)
- CTRB2 (chymotrypsinogen B2)
- CTTN (cortactin)
- DICER1 (dicer 1, ribonuclease III)
- DNAJB1 (DnaJ heat shock protein family (Hsp40) member B1)
- DNMT3L (DNA methyltransferase 3 like)
- DPT (dermatopontin)
- EAF2 (ELL associated factor 2)
- EPHA3 (EPH receptor A3)
- EPHB1 (EPH receptor B1)
- FERMT2 (FERM domain containing kindlin 2)
- FGA (fibrinogen alpha chain)
- FKBP1A (FKBP prolyl isomerase 1A)
- FLJ42627 (uncharacterized LOC645644)
- FUBP1 (far upstream element binding protein 1)
- GABRP (gamma-aminobutyric acid type A receptor subunit pi)
- GAP43 (growth associated protein 43)
- GNG5 (G protein subunit gamma 5)
- GTF3A (general transcription factor IIIA)
- GUCY1B1 (guanylate cyclase 1 soluble subunit beta 1)
- HK1 (hexokinase 1)
- IFT74 (intraflagellar transport 74)
- IL15 (interleukin 15)
- IQGAP1 (IQ motif containing GTPase activating protein 1)
- KAZN (kazrin, periplakin interacting protein)
- KCNQ3 (potassium voltage-gated channel subfamily Q member 3)
- KNG1 (kininogen 1)
- LHCGR (luteinizing hormone/choriogonadotropin receptor)
- MAP2K2 (mitogen-activated protein kinase kinase 2)
- MAP4K5 (mitogen-activated protein kinase kinase kinase kinase 5)
- MEIS3P1 (Meis homeobox 3 pseudogene 1)
- MISP (mitotic spindle positioning)
- MTMR7 (myotubularin related protein 7)
- MVB12B (multivesicular body subunit 12B)
- MYO1F (myosin IF)
- NAV2 (neuron navigator 2)
- NBR1 (NBR1 autophagy cargo receptor)
- NCR3 (natural cytotoxicity triggering receptor 3)
- PNOC (prepronociceptin)
- POP4 (POP4 ribonuclease P/MRP subunit)
- PPIL2 (peptidylprolyl isomerase like 2)
- PRL (prolactin)
- PROS1 (protein S)
- PRY (PTPN13 like Y-linked)
- REEP4 (receptor accessory protein 4)
- SMC1A (structural maintenance of chromosomes 1A)
- SORBS3 (sorbin and SH3 domain containing 3)
- TCF12 (transcription factor 12)
- TG (thyroglobulin)
- TP53BP1 (tumor protein p53 binding protein 1)
- TRIM13 (tripartite motif containing 13)
- USP14 (ubiquitin specific peptidase 14)
- WNT7A (Wnt family member 7A)
- ZNF451 (zinc finger protein 451)
- ZNF821 (zinc finger protein 821)
- ZWINT (ZW10 interacting kinetochore protein)
- ZXDB (zinc finger X-linked duplicated B)
- ZXDC (ZXD family zinc finger C)

Down-regulated or lower (58):
- AAK1 (AP2 associated kinase 1)
- ABCG1 (ATP binding cassette subfamily G member 1)
- ADAM17 (ADAM metallopeptidase domain 17)
- AFF1 (ALF transcription elongation factor 1)
- AKR1C1 (aldo-keto reductase family 1 member C1)
- ALDH6A1 (aldehyde dehydrogenase 6 family member A1)
- ANKRD36BP2 (ankyrin repeat domain 36B pseudogene 2)
- ASPH (aspartate beta-hydroxylase)
- ATP5MJ (ATP synthase membrane subunit j)
- ATP6V0C (ATPase H+ transporting V0 subunit c)
- ATP6V1F (ATPase H+ transporting V1 subunit F)
- ATP9B (ATPase phospholipid transporting 9B)
- AURKA (aurora kinase A)
- BCLAF1 (BCL2 associated transcription factor 1)
- BRD3OS (BRD3 opposite strand)
- CADM4 (cell adhesion molecule 4)
- CCL5 (C-C motif chemokine ligand 5)
- CDC40 (cell division cycle 40)
- CELA2B (chymotrypsin like elastase 2B)
- CEP104 (centrosomal protein 104)
- COL4A3 (collagen type IV alpha 3 chain)
- COMT (catechol-O-methyltransferase)
- DMP1 (dentin matrix acidic phosphoprotein 1)
- DNAH17 (dynein axonemal heavy chain 17)
- DNAJA2 (DnaJ heat shock protein family (Hsp40) member A2)
- DNTTIP2 (deoxynucleotidyltransferase terminal interacting protein 2)
- DTX3 (deltex E3 ubiquitin ligase 3)
- ENDOU (endonuclease, poly(U) specific)
- EPS8L2 (EPS8 signaling adaptor L2)
- GNPDA1 (glucosamine-6-phosphate deaminase 1)
- GPR161 (G protein-coupled receptor 161)
- GPR65 (G protein-coupled receptor 65)
- HLA-DRB6 (major histocompatibility complex, class II, DR beta 6 (pseudogene))
- HLTF (helicase like transcription factor)
- HTR3A (5-hydroxytryptamine receptor 3A)
- IFNA2 (interferon alpha 2)
- IFNW1 (interferon omega 1)
- IKBKB (inhibitor of nuclear factor kappa B kinase subunit beta)
- KBTBD2 (kelch repeat and BTB domain containing 2)
- KYAT3 (kynurenine aminotransferase 3)
- LSM14A (LSM14A mRNA processing body assembly factor)
- MARS1 (methionyl-tRNA synthetase 1)
- NABP1 (nucleic acid binding protein 1)
- NET1 (neuroepithelial cell transforming 1)
- NFIB (nuclear factor I B)
- NOSIP (nitric oxide synthase interacting protein)
- NR3C1 (nuclear receptor subfamily 3 group C member 1)
- NR3C2 (nuclear receptor subfamily 3 group C member 2)
- PHGDH (phosphoglycerate dehydrogenase)
- PRRC2C (proline rich coiled-coil 2C)
- REX1BD (required for excision 1-B domain containing)
- ST3GAL5 (ST3 beta-galactoside alpha-2,3-sialyltransferase 5)
- STX1A (syntaxin 1A)
- TFDP1 (transcription factor Dp-1)
- TMEM109 (transmembrane protein 109)
- TRMT5 (tRNA methyltransferase 5)
- WASHC3 (WASH complex subunit 3)
- WIPF2 (WAS/WASL interacting protein family member 2)
